Organism: Homo sapiens
Source: Enrichr library LINCS L1000 Chem Pert
Set type: genes differentially expressed after treatment with a drug or compound
Resource: https://clue.io/

Up-regulated or higher (101):
- AASS (aminoadipate-semialdehyde synthase)
- ABCA1 (ATP binding cassette subfamily A member 1)
- ADH5 (alcohol dehydrogenase 5 (class III), chi polypeptide)
- ALDH3A2 (aldehyde dehydrogenase 3 family member A2)
- ALMS1 (ALMS1 centrosome and basal body associated protein)
- ALPG (alkaline phosphatase, germ cell)
- AMDHD2 (amidohydrolase domain containing 2)
- APBA1 (amyloid beta precursor protein binding family A member 1)
- APEH (acylaminoacyl-peptide hydrolase)
- APOE (apolipoprotein E)
- ARID5B (AT-rich interaction domain 5B)
- ARIH1 (ariadne RBR E3 ubiquitin protein ligase 1)
- ATP2B1 (ATPase plasma membrane Ca2+ transporting 1)
- ATP5F1D (ATP synthase F1 subunit delta)
- BIRC2 (baculoviral IAP repeat containing 2)
- BIRC3 (baculoviral IAP repeat containing 3)
- BMP10 (bone morphogenetic protein 10)
- C11orf71 (chromosome 11 open reading frame 71)
- C1orf35 (chromosome 1 open reading frame 35)
- CACNG5 (calcium voltage-gated channel auxiliary subunit gamma 5)
- CALU (calumenin)
- CAPG (capping actin protein, gelsolin like)
- CASP6 (caspase 6)
- CASQ1 (calsequestrin 1)
- CD93 (CD93 molecule)
- CDC14A (cell division cycle 14A)
- CDHR1 (cadherin related family member 1)
- CENPS (centromere protein S)
- CEP72 (centrosomal protein 72)
- CEP76 (centrosomal protein 76)
- CLDN15 (claudin 15)
- CLN3 (CLN3 lysosomal/endosomal transmembrane protein, battenin)
- CLN8 (CLN8 transmembrane ER and ERGIC protein)
- CPN2 (carboxypeptidase N subunit 2)
- CREB1 (cAMP responsive element binding protein 1)
- CYP2W1 (cytochrome P450 family 2 subfamily W member 1)
- CYP51A1 (cytochrome P450 family 51 subfamily A member 1)
- DCAF11 (DDB1 and CUL4 associated factor 11)
- DCK (deoxycytidine kinase)
- DMWD (DM1 locus, WD repeat containing)
- DNAJC6 (DnaJ heat shock protein family (Hsp40) member C6)
- DTL (denticleless E3 ubiquitin protein ligase adapter)
- DTX2 (deltex E3 ubiquitin ligase 2)
- EDA2R (ectodysplasin A2 receptor)
- ENDOU (endonuclease, poly(U) specific)
- EP300 (EP300 lysine acetyltransferase)
- EPOR (erythropoietin receptor)
- ERLIN1 (ER lipid raft associated 1)
- F11R (F11 receptor)
- FAIM (Fas apoptotic inhibitory molecule)
- FOXC2 (forkhead box C2)
- FOXL1 (forkhead box L1)
- FPR2 (formyl peptide receptor 2)
- GADD45B (growth arrest and DNA damage inducible beta)
- GHR (growth hormone receptor)
- GNL3L (G protein nucleolar 3 like)
- GRID2 (glutamate ionotropic receptor delta type subunit 2)
- GTF2H3 (general transcription factor IIH subunit 3)
- GYS1 (glycogen synthase 1)
- HDC (histidine decarboxylase)
- HSPG2 (heparan sulfate proteoglycan 2)
- HUNK (hormonally up-regulated Neu-associated kinase)
- IFNW1 (interferon omega 1)
- IL17RC (interleukin 17 receptor C)
- INPP5D (inositol polyphosphate-5-phosphatase D)
- INVS (inversin)
- ITGA8 (integrin subunit alpha 8)
- ITPR2 (inositol 1,4,5-trisphosphate receptor type 2)
- JPT2 (Jupiter microtubule associated homolog 2)
- JUN (Jun proto-oncogene, AP-1 transcription factor subunit)
- KCNK5 (potassium two pore domain channel subfamily K member 5)
- KLK13 (kallikrein related peptidase 13)
- LGI1 (leucine rich glioma inactivated 1)
- LIMCH1 (LIM and calponin homology domains 1)
- LMO4 (LIM domain only 4)
- LOXL1 (lysyl oxidase like 1)
- NKAPD1 (NKAP domain containing 1)
- NPAS2 (neuronal PAS domain protein 2)
- PAX4 (paired box 4)
- PAX8 (paired box 8)
- PLCE1 (phospholipase C epsilon 1)
- PPP6R1 (protein phosphatase 6 regulatory subunit 1)
- PRCP (prolylcarboxypeptidase)
- PROS1 (protein S)
- PTK2B (protein tyrosine kinase 2 beta)
- RNF34 (ring finger protein 34)
- RPL18 (ribosomal protein L18)
- SH3BP5 (SH3 domain binding protein 5)
- SLC14A2 (solute carrier family 14 member 2)
- SMC1A (structural maintenance of chromosomes 1A)
- SNCA (synuclein alpha)
- STAMBP (STAM binding protein)
- STIMATE (STIM activating enhancer)
- SYNGR3 (synaptogyrin 3)
- TLCD3A (TLC domain containing 3A)
- UBQLN2 (ubiquilin 2)
- VWA7 (von Willebrand factor A domain containing 7)
- XPNPEP2 (X-prolyl aminopeptidase 2)
- ZSCAN32 (zinc finger and SCAN domain containing 32)
- ZWILCH (zwilch kinetochore protein)
- ZWINT (ZW10 interacting kinetochore protein)

Down-regulated or lower (35):
- ADAM5 (ADAM metallopeptidase domain 5 (pseudogene))
- AKAP13 (A-kinase anchoring protein 13)
- ANKRD2 (ankyrin repeat domain 2)
- ANKRD36BP2 (ankyrin repeat domain 36B pseudogene 2)
- ARAP2 (ArfGAP with RhoGAP domain, ankyrin repeat and PH domain 2)
- ARMH3 (armadillo like helical domain containing 3)
- ARRB2 (arrestin beta 2)
- ATP6V0A1 (ATPase H+ transporting V0 subunit a1)
- ATP6V1D (ATPase H+ transporting V1 subunit D)
- B4GALT3 (beta-1,4-galactosyltransferase 3)
- BAD (BCL2 associated agonist of cell death)
- BAZ2A (bromodomain adjacent to zinc finger domain 2A)
- BBS4 (Bardet-Biedl syndrome 4)
- BBS7 (Bardet-Biedl syndrome 7)
- BCL7A (BAF chromatin remodeling complex subunit BCL7A)
- BTBD7 (BTB domain containing 7)
- CHD3 (chromodomain helicase DNA binding protein 3)
- DAXX (death domain associated protein)
- DEGS1 (delta 4-desaturase, sphingolipid 1)
- DNAH3 (dynein axonemal heavy chain 3)
- DNTTIP2 (deoxynucleotidyltransferase terminal interacting protein 2)
- DSP (desmoplakin)
- DUSP7 (dual specificity phosphatase 7)
- EEF1D (eukaryotic translation elongation factor 1 delta)
- ELK4 (ETS transcription factor ELK4)
- GABRR2 (gamma-aminobutyric acid type A receptor subunit rho2)
- GPD2 (glycerol-3-phosphate dehydrogenase 2)
- HCG4 (HLA complex group 4)
- KCNK15 (potassium two pore domain channel subfamily K member 15)
- KIFBP (kinesin family binding protein)
- MNAT1 (MNAT1 component of CDK activating kinase)
- NRIP3 (nuclear receptor interacting protein 3)
- OXCT1 (3-oxoacid CoA-transferase 1)
- STAT5B (signal transducer and activator of transcription 5B)
- ZC2HC1C (zinc finger C2HC-type containing 1C)

Gene list: CPC007 MCF7 24H-BRD-K95196255-10.0
